Organism: Homo sapiens
Source: Enrichr library RummaGEO DrugPerturbations 2025
Set type: genes differentially expressed after treatment with a drug or compound
Resource: https://rummageo.com/

Up-regulated or higher (965):
AADAC AARD ABAT ABCA12 ABCA5 ABCC5 ABHD15 ACER2 ACKR2 ACSF3 ACSM1 ADAMTS19 ADAMTS9 ADAR ADAT1 ADGRF4 AGR2 AHCYL2 AK7 AKAP5 AKR1B10 AKR1E2 ALDH1A3 ALDH5A1 ALKBH6
AMIGO1 AMIGO2 AMMECR1 AMPH AMTN ANK3 ANKEF1 ANKRD18A ANKRD34B ANXA4 AP4B1 APOBR APOD APOL1 APOL2 APOL3 APPBP2 AQP3 AREG ARF3 ARHGAP44 ARHGDIG ARHGEF35 ARHGEF37 ARID3A
ARMH1 ARPP19 ARRDC4 ARSD ARSG ASIC3 ATF5 ATMIN ATOSA ATP13A4 ATP6V1C2 ATP6V1G1 ATP8A1 ATP8B2 ATP9A ATP9B ATXN7L3B AUTS2 AZU1 B3GALNT1 B3GALT5 B3GNT3 B4GALT1 B4GALT4 BAG1
BAMBI BCAS1 BCAS2 BCAS3 BCDIN3D BDKRB2 BEX4 BEX5 BMP8B BMPR1B BNIPL BOLA2-SMG1P6 BPIFA2 BPNT1 BRINP1 BTC BTG2 BTNL8 C12orf56 C14orf132 C17orf58 C1orf116 C1orf226 C1QTNF6 C20orf204
C2CD4A C2orf72 C2orf76 C2orf92 C3orf52 C4A C5AR2 C6orf141 CA12 CA2 CACNA1D CACNA2D2 CACNG4 CALCR CAMKV CAPN8 CARMIL1 CASKIN1 CASQ2 CASZ1 CBFA2T3 CBX4 CCDC149 CCDC187 CCDC191
CCDC87 CCDC89 CCM2L CCND1 CCNL2 CCT6B CD109 CD24 CDC42SE1 CDC50B CDH15 CDK2AP1 CDKN2A CDKN2B CDNF CDPF1 CDYL2 CEACAM1 CEACAM21 CEACAM6 CELSR1 CEP104 CEP15 CERS2 CES4A
CFAP161 CFAP263 CFAP276 CFAP44 CFAP90 CFAP92 CGN CHEK2 CHGA CHMP4B CHMP4C CIRBP CKMT1B CLBA1 CLCA2 CMYA5 CNGB3 CNNM1 COBLL1 COL2A1 COL4A5 COL5A2 COPS9 COQ7 COX6C
CPE CPNE4 CPPED1 CPQ CPT1A CRACDL CRISPLD2 CRYL1 CSAD CSDE1 CSRNP2 CSTA CTNND2 CTPS2 CTTNBP2 CX3CR1 CXCL10 CXCL16 CXXC5 CYB561 CYB561D1 CYB5A CYB5D1 CYFIP2 CYP2J2
CYP4F11 DAAM1 DAPK1 DAPP1 DAZAP2 DCAF12L2 DCAF4 DCAF8L2 DCDC2 DCLK1 DCLRE1B DCTN5 DDX42 DDX60 DEFB126 DENND2C DENND2D DEPTOR DHRS2 DHRS4 DIDO1 DIP2B DIRAS2 DLGAP3 DLX5
DMAP1 DMTF1 DNAAF11 DNAJC22 DOCK8 DOP1A DOP1B DORIP1 DSCAML1 DSPP DTNA DTX1 DUSP16 DYNLL2 DZANK1 EEF1AKMT1 EEF2K EFHD1 EFNB3 EFR3B EGR1 ELAPOR1 ELOVL2 ELOVL7 ELP2
EML1 EMP2 EN2 ENOX2 ENPEP ENTPD5 ENTREP1 EOMES EPB41L5 EPCAM EPHA4 EPHA7 EPHB1 EPPK1 EPX EPYC ERBB3 ERBB4 ERG ERICH5 ERMP1 ERV3-1 ESR1 ESRP1 ESRP2
EVL EXD2 EYA2 F11R F7 FA2H FAHD1 FAIM2 FAM120AOS FAM120C FAM174B FAM227A FAM25G FANCF FAXDC2 FBXL16 FBXL8 FGD4 FGF11 FGF12 FGFR2 FGFR3 FHDC1 FICD FLRT3
FLVCR2 FOCAD FOS FOXD1 FOXF1 FREM2 FRK FUS FUT9 FZD4 GABPB2 GAN GAREM1 GASK1A GASK1B GATA3 GDAP1 GDPD2 GGCT GHR GID8 GJB4 GKN1 GLCCI1 GLUL
GNA14 GOLGA7B GOLGA8A GPHRA GPNMB GPR137B GPR157 GPR179 GPR27 GPRC6A GRAMD2A GREB1 GREB1L GRHL1 GRID2 GRIK3 GRIK5 GRTP1 GSE1 GSTA2 GSTO2 GTF2IRD2B GUCY1A1 GUCY1B1 H2AC4
H2AC6 H2BC21 H2BC4 H2BC5 H3-3B H3C7 H4C15 HDHD2 HEATR6 HECW2 HENMT1 HERC6 HES2 HEY2 HIPK1 HMGB3 HMGCLL1 HMGCS2 HOMEZ HOOK1 HOXA1 HOXA11 HOXA4 HOXB7 HOXC10
HOXC11 HOXC9 HOXD8 HPX HRC HRK HS6ST2 HS6ST3 HSCB HSPB8 HTR2C HYKK IBSP ICA1 ID2 ID4 IFI44L IFIH1 IFIT1 IFT38 IFT70B IGF1R IGSF1 IGSF11 IGSF3
IL17D IL23A INHBA INHBB INTS6L IQCC IQCK IRF2BP2 IRF6 IRF9 IRGQ IRS1 IRX2 IRX5 ISL1 ISOC1 ITGAM ITGB7 IVL JARID2 KCNC2 KCNG1 KCNK1 KCNK6 KCNN2
KCNS3 KCTD1 KDM4A KDM4C KDM5B KIAA0040 KIAA0319 KIAA0513 KICS2 KIF16B KIF5C KLF4 KLHL13 KLHL9 KLK13 KLK5 KLLN KPRP KRABD5 KRT16 KRT23 KRT4 KRT40 KRT6A KRT80
KRTCAP3 LARGE1 LCN2 LEO1 LGALS12 LGALS3 LHX2 LIMK2 LOC102724023 LONRF2 LPAR6 LPCAT1 LRATD2 LRRC1 LRRC46 LRRC4C LRRC51 LUC7L LURAP1L LXN LY6G6C LY6H LYPD6B MAB21L4 MACC1
MAGEH1 MAL2 MAN1C1 MANSC1 MAOB MAP10 MAP7 MARVELD2 MARVELD3 MAT1A MBOAT1 MBTPS1 MCCC2 MCTP2 MDGA2 MEGF6 MEIS1 MFSD11 MGAM MGAT4A MGP MID2 MIDEAS MIDN MIPEP
MLPH MORN1 MOSPD1 MOV10L1 MPHOSPH8 MPPE1 MPZL2 MPZL3 MREG MRPS21 MRTFB MSX2 MTERF2 MTERF4 MTSS1 MYB MYD88 MYO1D MYO5A MYO5B MYO5C MYORG MYRFL MYRIP NBPF1
NCAM2 NCBP2L NCOA3 NDRG2 NDUFAF6 NEBL NEDD9 NELL2 NETO2 NEXMIF NHLRC1 NIPAL2 NKX2-2 NLGN4X NLRP4 NMRK1 NOL4L NPIPA2 NPIPA3 NPIPA8 NPIPA9 NPNT NPY1R NR4A2 NR5A2
NRCAM NRG3 NRIP1 NSG2 NSMCE2 NT5C2 NTN1 NUDT11 NXNL2 OAS1 OAS2 OAS3 OCLN OPN3 ORM1 OSR2 OTUD7B OTULINL OVGP1 OVOL2 PABPN1L PAGR1 PAH PALM3 PALMD
PARM1 PARN PARP12 PARP14 PARP9 PATJ PBX1 PCBP3 PCDH8 PCDHA11 PCDHA12 PCDHA2 PCDHA3 PCDHA5 PCDHA6 PCDHAC1 PCDHB16 PCDHB3 PCDHGB5 PCP4L1 PCSK1N PDCD6 PDGFA PDIA2 PDXDC1
PDZK1 PER2 PEX11A PEX11B PFDN4 PFN2 PGBD2 PHKG2 PIAS3 PIEZO2 PIGM PIK3C2B PIK3R1 PIK3R3 PIP4K2C PIP5K1B PKIB PLEKHB1 PLEKHH1 PLPP6 PLPPR1 PLPPR5 PLSCR1 PLXDC2 PMEPA1
PMM2 PMP22 PNKD PON2 POTEC POU6F2 PPCS PPFIBP2 PPIC PPM1D PPM1H PPP1R13B PPP1R1A PPP1R3C PPP1R3D PPP1R3E PPP1R7 PPP2R2C PRDM6 PRICKLE2 PRIMA1 PRKAB2 PRKD1 PRLR PRMT6
PRPF3 PRR13 PRR15 PRRT4 PRSS16 PRUNE1 PSAPL1 PSMD6 PSME1 PSME2 PSPC1 PTGFRN PTK6 PTPRT PWWP3B PYM1 QPRT RAB11FIP1 RAB15 RAB19 RAB31 RAB39B RAB3B RAB3D RAB40B
RABIF RAD51C RAI2 RALGPS1 RAPGEFL1 RBM47 RBM6 RCL1 RDH10 RERG RGS16 RGS22 RHCG RHOB RHOV RIMKLA RNASEL RNF139 RNF144A RNF183 RNF43 RNFT1 ROBO1 RORC RPRD2
RPRM RPS6KA2 RPS6KB1 RREB1 RSPH1 RUSC1 S100A1 S100A7A S100A8 S100A9 S1PR3 SACK1A SACK1B SAMD15 SAMD9 SAP18 SAYSD1 SCEL SCNN1A SCUBE2 SDC2 SDR16C5 SDR42E1 SDSL SELENOP
SELL SEMA4A SEMA5A SEPHS2 SERINC5 SERPINA1 SERPINA4 SERPINA5 SERPINA9 SERPINB5 SERPINF1 SERTAD3 SETBP1 SETD1B SETDB1 SFMBT2 SGCG SH3BP5 SH3GL3 SHC4 SHH SHISA9 SHLD1 SHROOM2 SHROOM3
SIAH2 SIDT1 SIPA1L2 SKIC8 SLC12A2 SLC16A1 SLC16A2 SLC16A6 SLC1A1 SLC22A23 SLC22A5 SLC24A3 SLC25A18 SLC25A20 SLC25A44 SLC27A2 SLC2A10 SLC2A11 SLC35E3 SLC39A11 SLC39A6 SLC44A4 SLC66A3 SLC6A14 SLC6A17
SLC6A3 SLC7A2 SLC7A8 SLC8A2 SLC9A2 SLURP1 SLX1A SMG7 SMIM14 SMIM5 SMPDL3B SNCB SNN SOX11 SOX4 SOX8 SP140L SPATA13 SPATA17 SPATA18 SPOCK1 SPPL2A SPRY3 SPRYD4 SQLE
SRD5A3 SRSF5 SSBP2 ST6GALNAC1 ST6GALNAC2 ST8SIA6 STAT1 STAT2 STC2 STEAP4 STK39 STRA6 SUOX SUSD6 SYAP1 SYBU SYCP2 SYP SYT1 SYT17 SYTL2 SYTL4 TACSTD2 TAF12 TBC1D30
TBC1D9 TBX5 TCEAL4 TCHHL1 TDG TENT5A TEX13C TFAP2C TGFB3 TGM3 THBS3 THNSL2 THRB TLK2 TLNRD1 TMCC1 TMEM117 TMEM132B TMEM150C TMEM169 TMEM179 TMEM229B TMEM47 TMEM50B TMLHE
TMPRSS2 TMX4 TNFSF10 TNFSF13 TOB1 TOR3A TP53INP1 TP53TG3F TPBG TPD52L1 TRAFD1 TRDN TRIB1 TRIM26 TRIM31 TRIM37 TRPS1 TRPV3 TRPV6 TSC22D3 TSHZ3 TSPAN13 TSPAN15 TSPYL2 TSPYL5
TTC39A TTC6 TTC9 TUBB8B TUBD1 TXNDC11 TYW2 UBE2G2 UBE2QL1 UBFD1 UGDH UGT2B11 UGT2B15 UGT2B17 UGT3A2 ULBP1 ULK2 USH1C USP18 USP32 USP8 VANGL1 VAPB VCX VGLL1
VIL1 VIPR2 VMA22 VMP1 VPS35L VTCN1 WASHC5 WDFY4 WEE2 WSCD1 WWC3 WWOX WWP1 XAF1 XBP1 XG XKR7 YPEL2 ZBTB7C ZC2HC1B ZCWPW1 ZFP36 ZFYVE21 ZG16B ZIC3
ZIC4 ZMYND15 ZMYND8 ZNF12 ZNF18 ZNF217 ZNF251 ZNF253 ZNF275 ZNF280A ZNF287 ZNF300 ZNF362 ZNF467 ZNF500 ZNF503 ZNF516 ZNF525 ZNF541 ZNF552 ZNF572 ZNF595 ZNF596 ZNF623 ZNF630
ZNF641 ZNF703 ZNF738 ZNF75A ZNF75D ZNF761 ZNF778 ZNF785 ZNF786 ZNF816 ZNF879 ZNFX1 ZNRF3 ZRSR2 ZSWIM5

Down-regulated or lower (476):
MICAL2, HSF2, KLHL2, RAD18, INSIG1, TTLL10, SGCE, WASHC2C, ARSJ, HDAC9, CHEK1, HSPBAP1, ZNF486, CDS2, PAICS, TFCP2, LCLAT1, SIK2, TMEM71, ICE1, ZFYVE9, PTPDC1, TMEM245, ADGRA3, CD302,
NCAPD3, NDC1, BUB1, OSBPL6, LPL, ARHGAP19, ZDHHC2, AQR, CHSY3, PRKD3, AP3B1, AGTPBP1, CCNA1, RBMS2, HMGCR, TMEM131L, MTCL1, DIAPH3, ST6GAL1, PLS3, EMP1, ELOVL6, FERMT1, MSANTD3, DPYD,
HOXD3, KNSTRN, MRPS5, KIAA0586, LMO7, DNAAF9, FXR1, OSMR, ELOVL5, TBC1D4, IL1RAP, SOD2, GARRE1, ZFP91, NUSAP1, VEGFC, KCTD20, ZEB1, NBAS, CNOT1, SCRN1, NFE2L3, WDHD1, ECPAS, STK4,
NIBAN1, PAXIP1, CKAP2L, SACK1D, SNX19, FRMD6, FBXO3, MAP4K4, TOP2A, BMS1, BIRC3, GRAMD2B, LIMA1, UTP25, PGM2, NT5E, ALKBH8, DSG2, DISC1, RNF169, NRP2, PCNX4, XPO7, ZNF367, ZSCAN26,
SEC14L1, NOAZFP, ERC1, WDR48, IL18, F3, ZNF286A, FTO, TTK, SMARCA1, ZFP36L1, MICU3, ZNF512, IGF2BP2, TRIM6-TRIM34, MMP1, ITGB1, LIX1L, KCNH8, GNE, TRDMT1, STIL, CXCL2, GPSM2, FBXW2,
WWC2, CFL2, MAP4, PRG2, ERRFI1, EDEM1, AMOTL1, HEG1, QNG1, IPO5, PALLD, AP2B1, NUP205, CLDND1, IRAK2, CDKN3, NSD2, NUP153, DDX52, BRCA1, CHST11, DOCK9, NPAS2, SHCBP1, ZNF438,
METTL4, ENO2, KANSL1, WASHC2A, MPHOSPH9, PDCD6IP, PLEKHA2, RBFOX2, CDCA2, PALM2AKAP2, TMEM123, CDCA7, MAPK8, ERCC6L, TGFBR2, CRLF3, MCFD2, CEP170, CEP55, N4BP1, GIT2, BTG3, CD44, ZZZ3, CALD1,
EXTL2, TACC1, CRIM1, FBXL5, SLC2A12, CEP57, SEC22C, SATB1, SSH1, NUP155, GMNN, CSGALNACT2, VCL, FYRD1, IL17RD, ANKRD28, SAV1, CFH, NCEH1, ZNF175, NCAPD2, PGBD1, SPRY1, HNRNPD, GPATCH8,
SWAP70, ITSN1, GRB10, LPCAT2, CAV1, PHKB, LARS1, DAB2, ESYT2, METTL8, FAM135A, SEPTIN10, AP3M1, UXT, ACYP1, AGPS, FERMT2, BIRC2, SH3PXD2A, ZNF470-DT, TAOK3, ARHGAP29, TP53BP2, PPARA, TFPI,
MYLK, GCNT1, DLC1, TAF1A, LPIN1, DOCK10, ANTXR2, ITGBL1, SMURF2, PRR11, MSRB3, LPIN2, ABLIM1, POGLUT3, ZNF197, ABCC4, ZNF502, DENND5A, ADAM19, ZNF559, RNF214, GCNT2, CDK5RAP2, PHF21A, SLC35B4,
GID4, PTCD3, IGF2BP3, ATP10D, CELF1, CTNNAL1, CYP2U1, ANTXR1, MAP3K20, DNTTIP2, RCN1, RPRD1B, LAMC1, CDC42EP3, PRKCA, MAP3K4, THBS1, TUT4, CWC27, OXSR1, UAP1, SEPTIN11, ANLN, PDCD1LG2, RSPRY1,
TYW3, CWF19L2, NOM1, SLC20A1, LUZP1, PLK4, TGOLN2, ZNF22, SERPINB9, UBASH3B, MAPK13, RNMT, UBP1, CLASP2, NRG1, MTMR12, NEK2, IQGAP1, SUPT16H, CYBRD1, STC1, HMGCS1, HFE, DOCK1, BLTP3B,
SLC6A6, ZNF655, GPATCH11, MYCBP2, DNMBP, SSR3, BMAL2, PATL1, ETV5, IPO8, LAMB1, FST, DIS3, PLBD1, STEAP1, OSBPL10, PLSCR4, HJURP, LZTFL1, CLIP4, MAPK1, USP28, IARS1, NUP98, HSD17B12,
NUP133, CKAP5, TNS3, SC5D, CA13, NEDD4L, AOX1, NNT, PEG10, CD163L1, SLTM, OSBP, CHST2, DHDDS, PAQR5, PHLDB2, CTSC, CLDN12, SOAT1, NKAPD1, DBT, NRP1, CCDC50, TUBGCP3, SLC7A6OS,
GNAO1, ANKRD13A, ZFP37, ADAMTS6, DSE, CCNA2, CTDSPL, PRTFDC1, SH2B3, AUH, SNAPC1, HIBADH, NCAPG2, NLRP1, EXOSC9, DNAJC18, STX2, ZMYM3, AGPAT4, ASXL1, DIPK1A, SH3RF2, ARHGEF28, GTF3C4, IFI16,
NR3C2, NLN, ITGA1, POLR1F, PRKCE, PIP4K2A, ZNF507, PCID2, ARHGAP18, DUSP6, EIF2AK4, SPRY2, TCF12, ZNF23, PRKAG2, SLC25A37, SEH1L, LRP8, JADE1, PNMA2, FAM114A1, KLF6, KIF3B, SLC19A1, DCBLD2,
FOXN3, BTN3A1, CNTRL, WDR35, GSTA4, TP53BP1, DTL, FAM171A1, HSPA4L, MTMR2, NANP, CORO1C, CDC7, SCAPER, KPNB1, BUB1B, MBD4, DHX33, KIF15, PARP8, TRIM44, ZNF426, PHF20, NOC3L, CDCA7L,
RAI14, ITGA6, EHBP1, PLPP3, TRIB2, ALG9, TAF1D, GAPVD1, ACO1, PRPF38A, METTL16, CXCL8, HECW1, AKAP12, TPX2, PDLIM3, AKT3, TK2, SMC3, GTF2H1, LIMCH1, NCAPG, ETS1, KIF23, CREB3L2,
FAM107B, SERTAD2, CDKAL1, TPP2, RNF145, SPMIP4, MYOF, CLMP, FRMD4A, ACSL5, NBR1, SGTB, KDR, IKBIP, NMT2, TRAM2, SGCB, SBF2, SRPK1, SPRY4, PARP4, NUP160, AIDA, POPDC3, PYGL,
ZCCHC4

Gene set: GSE130437 0 V 1 PALBOCICLIB HUMAN
Study: GSE130437
